SA-1925246
Homo sapiens, Enrichr library LINCS L1000 Chem Pert Consensus Sigs

Set type: genes differentially expressed after treatment with a drug or compound
Resource: https://maayanlab.cloud/sigcom-lincs/#/Download

Up-regulated or higher (247):
ABCA2, ABCC4, ABHD17B, ACAA1, ACSL1, ACSM3, AGRN, AHR, AK4, AKAP7, AKAP8, AMACR, AMD1, AOC1, AQP3, ARFGAP3, ARPP19, ASPA, ATP8A1, BCAM, BCAS1, BECN1, BEX1, BLNK, BTBD3,
C1S, C4BPA, CA11, CA12, CADM1, CAMP, CASP2, CCN1, CCNB2, CD1A, CDH3, CDS1, CENPU, CFB, CGRRF1, CHI3L1, CHI3L2, CHST2, CLDN1, CLPX, CNP, COL11A1, COL1A2, COPS2, CRYM,
CTSH, DHCR24, DHFR, DNAJC9, DNTT, E2F2, EGFL6, EIF5A, EML3, ENDOD1, ENTPD3, EPHA3, EPHB6, EPHX1, EPHX2, ESF1, ESR1, EVI2A, EXPH5, EXT1, FA2H, FABP7, FAIM2, FASTKD5, FEN1,
FOLR1, FOSL2, FTH1, FXYD3, FZD7, GALNT3, GAREM1, GJA1, GNAI1, GPM6B, GPR37, GRB14, GRIA2, GTPBP8, GUCY1A1, HBEGF, HBS1L, HERPUD1, HGD, HPN, HSD17B6, IDH3B, IDO1, INHBA, KANK1,
KCND3, KIF1A, KLF6, KLK10, KLK11, KLK2, KLK3, KLK5, KLK6, KLK7, KRT5, LAT2, LCN2, LGALS8, LHPP, LRIG1, LRP2, LRRC15, LTF, LUM, LXN, MANSC1, MAP7, MAPK1IP1L, MBP,
MEIS2, MEOX2, MFAP3L, MFHAS1, MICALL1, MIS18BP1, MMP13, MMP9, MOXD1, MRPS16, MS4A1, MSL2, MSMB, MTPAP, NDRG1, NDRG4, NEFH, NEO1, NFATC3, NIP7, NKX3-1, NNMT, NOX4, NPDC1, NPR3,
NPY, NR1H2, NR3C1, NRIP3, P3H2, PAGE4, PCLAF, PCP4, PDZK1, PDZK1IP1, PGAM1, PHACTR2, PHLPP1, PLA2G15, PLEKHA5, PLK2, PLOD2, PPFIBP2, PPP4R3A, PRG2, PRUNE1, PRUNE2, PTER, PTGDS, PTP4A1,
PTPRD, PTPRM, QDPR, QPCT, RAB11A, RARRES1, RBBP5, RBM15B, RELB, RFX5, RGS2, RHOB, RHOBTB3, RHOH, RNF128, RPRD2, RUFY3, S100A12, S100A2, SCD, SCD5, SCGB1D2, SERPINB4, SLC11A2, SLC16A1,
SLC17A3, SLC1A1, SLC1A3, SLC26A2, SLC27A2, SLC30A1, SLC4A4, SMAD5, SMPDL3A, SNX5, SPINT2, SPOCK1, STK26, STMN4, STUB1, STX3, SUB1, SYNJ2, TACSTD2, TBX2, TENM3, TF, TFAM, TLK2, TNFSF10,
TOMM70, TOPORS, TPD52L1, TXNDC9, TYRP1, UFL1, UPK3B, VAMP2, VANGL1, VSNL1, VTCN1, WSB1, YBX3, YME1L1, ZDHHC11, ZNF134, ZNF264, ZNF544, ZNF551, ZNF552, ZNF586, ZWINT

Down-regulated or lower (247):
ABCC1, ACKR1, ACOT9, ACTA2, ADCY9, ADD3, ADGRG2, ADGRL4, ADIPOQ, ADIRF, AKAP12, AKAP9, AKT3, ALCAM, AMPD1, ANGPT2, ANPEP, ANXA1, ANXA6, AREG, ARHGAP29, ARHGEF18, ARHGEF40, BRINP3, BST2,
CAV1, CBR3, CBS, CCL20, CCNB1IP1, CD1D, CD300A, CD36, CD55, CD93, CEACAM5, CEMIP2, CETN2, CFD, CHST15, CHST7, CLDN5, CLEC3B, CLGN, CLU, CNIH4, COL14A1, COL15A1, COL9A3, CORO1A,
CPT1A, CSRP2, CSTA, CTSC, CX3CR1, DHRS2, DLK1, DMD, DNAJC2, DNMBP, DPY19L1, DSP, DUOX2, EFHD1, EIF3G, ENO3, EPS8, F2RL1, FABP4, FAM13A, FCGBP, FHL1, FOXL2, G0S2, GAA,
GNAS, GNG11, GNG5, GOLT1B, GSTM3, HBB, HERC5, HILPDA, HMOX1, HSBP1, IFI27, IFI44L, IFITM1, IFNAR1, IFNGR2, IFRD1, IGFBP5, IGFBP6, IL13RA2, IL1B, IL6ST, INHBE, INTS8, ISLR, ITM2A,
JAM3, JARID2, JCHAIN, JPT1, KAT8, KCTD12, KIT, KLRB1, KRT18, KRT19, LAMA2, LAPTM4B, LGALS1, LGALS4, LIPG, LPIN1, LRRC17, LSG1, LYPD1, MAB21L1, MAFB, MAGEA1, MAGEA12, MAGEA3, MAGEA6,
MAGEB2, MAOB, MAST2, MBNL2, MDK, MKNK2, MLF1, MMD, MMRN1, MSX1, MTERF3, MX1, MXRA7, MYH11, NBEAL2, NCALD, NCK2, NES, NFIC, NID1, NID2, NMU, NOSIP, NQO2, NR0B1,
NRIP1, OAZ1, OLFM1, OPN3, OS9, OXTR, PALLD, PCSK5, PDGFRA, PDGFRL, PF4, PFDN5, PGF, PHF20, PHLDA1, PIK3CD, PIP, PIP4K2C, PITPNC1, PKIA, PKP2, PLAC8, PLAT, PLBD1, PLIN1,
POGLUT2, POLG2, PPBP, PRDX4, PRIM1, PRKAR2B, PRR14, PSMD2, RASGRP2, RASSF2, RBP1, RNF167, RPA3, RPS6KA1, RRAD, RRS1, RUNX3, SCAND1, SCGB2A2, SCML1, SCRN1, SERPINA5, SERPINA6, SERPINB1, SERPINB2,
SERPINB6, SGCE, SLC12A2, SLC19A2, SORL1, SPARCL1, SRGN, SRPX, SSPN, STAB1, SULT1A1, SULT1A2, SUPT3H, SYBU, SYNM, TAGLN2, TAX1BP1, TENT5A, TFF1, TGFBR3, THBS4, TIMELESS, TMEM255A, TMT1A, TOB1,
TOX3, TP53I3, TPST1, TRIB1, TSPAN3, TUBA1A, TUBB2A, TUBB2B, UAP1, UBE2B, UCKL1, UPP1, VEGFC, VPS13B, VWA5A, VWF, WLS, XK, XPNPEP1, XPO6, ZBTB16, ZNF706
